CPC009 A375 6H-BRD-K45435259-10.0
Homo sapiens, Enrichr library LINCS L1000 Chem Pert

Set type: genes differentially expressed after treatment with a drug or compound
Resource: https://clue.io/

Up-regulated or higher (58):
IL17RC KCNMA1 ESR1 TGFB1 CLCNKB ADRA1A KBTBD2 LRCH1 TCP11L1 ZNF329 EPAS1 TCF21 AGFG2 BRD3OS APOOL LDHC DUSP6 HNRNPA3 NEU2 ING1 LAT2 ISYNA1 OPRM1 CPNE6 HUS1
TCP10L3 KCTD14 JUN INF2 LOX HTR3A KIF17 MALT1 ARIH2 CPNE3 CETN1 NRP1 WASHC3 TMT1A IL16 IGF1R CMPK1 AAGAB PIN1P1 BCLAF1 NOL7 EFCAB11 SLC26A1 LAMB4 SRCAP
ZXDB BEX4 ASPN PPP2R5D TM4SF1 PDE6G RREB1 RECK

Down-regulated or lower (37):
- ABCF3 (ATP binding cassette subfamily F member 3)
- ABLIM1 (actin binding LIM protein 1)
- ACSBG1 (acyl-CoA synthetase bubblegum family member 1)
- ADRB3 (adrenoceptor beta 3)
- AMZ2 (archaelysin family metallopeptidase 2)
- ARF1 (ARF GTPase 1)
- ARHGAP25 (Rho GTPase activating protein 25)
- ASMT (acetylserotonin O-methyltransferase)
- BATF (basic leucine zipper ATF-like transcription factor)
- BLCAP (BLCAP apoptosis inducing factor)
- CARMIL1 (capping protein regulator and myosin 1 linker 1)
- CCDC22 (CCC complex scaffolding subunit CCDC22)
- CEBPD (CCAAT enhancer binding protein delta)
- CLCN7 (Cl-/H+ antiporter 7)
- COBLL1 (cordon-bleu WH2 repeat protein like 1)
- DEPDC5 (DEP domain containing 5, GATOR1 subcomplex subunit)
- DHRS2 (dehydrogenase/reductase 2)
- DNAJC22 (DnaJ heat shock protein family (Hsp40) member C22)
- DNAJC4 (DnaJ heat shock protein family (Hsp40) member C4)
- DPY19L2P2 (DPY19L2 pseudogene 2)
- DSG2 (desmoglein 2)
- EML3 (EMAP like 3)
- EPB41L2 (erythrocyte membrane protein band 4.1 like 2)
- ESRRA (estrogen related receptor alpha)
- FAM120A (family with sequence similarity 120 member A)
- GABRA4 (gamma-aminobutyric acid type A receptor subunit alpha4)
- HADHA (hydroxyacyl-CoA dehydrogenase trifunctional multienzyme complex subunit alpha)
- HCN2 (hyperpolarization activated cyclic nucleotide gated potassium and sodium channel 2)
- HFE (homeostatic iron regulator)
- IKBKE (inhibitor of nuclear factor kappa B kinase subunit epsilon)
- LINC00574 (long independently transcribed non-coding RNA 574)
- LYRM1 (LYR motif containing 1)
- OXCT1 (3-oxoacid CoA-transferase 1)
- PGRMC1 (progesterone receptor membrane component 1)
- PTPRJ (protein tyrosine phosphatase receptor type J)
- SNTB2 (syntrophin beta 2)
- TCERG1 (transcription elongation regulator 1)
